# BRD-K06896230

Organism: Homo sapiens
Source: Harmonizome dataset LINCS L1000 CMAP Chemical Perturbation Consensus Signatures
Set type: small molecule perturbation
Association: gene-small molecule associations by differential expression of gene following small molecule perturbation
Measurement: gene expression by L1000 assay

Increased expression (45):
CDC25B, FRZB, ABCA5, GDF2, NUP85, NELFE, GJA1, MSC, MACROH2A2, MMP2, H1-6, SLC1A6, KLHL9, PRLR, TEX11, FBXO42, TNFSF9, ZEB1, CASP5, MRPS16, STYXL1, ETV7, MCUR1, SNCAIP, DCAF7,
KCNQ1DN, C9orf40, TCEA2, CDHR2, H2AC13, SEMA6C, TSPAN15, CDKL5, SLC49A3, MRPL2, VCX2, H2BC9, CCL15, ATP8B2, GTF2H4, KLK15, ZBTB32, HDHD3, LAMA1, GALC

Decreased expression (85):
DLGAP2 ICAM1 TACR1 KCNE2 DIS3 PURG SNX29P2 SLC25A21 RAVER2 PLA2R1 CRYGB KIT USP29 TERT RNF128 SSTR4 TIAM2 MYO7B ATP4B GRIK3 TNFRSF10D FRMPD4 DZIP1 BMP15 PDCD1LG2
GPR85 MTUS2 IFNA1 ADAMTS20 PSCA FAM13C MYOZ3 CISD1 PKD2L2 NOX3 ARMC9 SRSF5 RAD21L1 CACNG5 CHD2 DRD1 SLC2A4 ZNF814 NDUFAF7 PPFIBP1 SPICE1 LINC00574 IFNA2 RASL10A PAQR5
TLR4 ULK4 TEX41 PRKG1 NPL CLSPN FEZF2 ERCC4 PPBPP2 ZNF749 PAEP SLC12A1 RBMY2FP CBLIF XCR1 KCNJ1 RGS13 TAAR5 MLANA LINC01587 ACOXL VPS35 SPAG6 FOXRED2 ONECUT1
CYP2A6 LRRC2 AKAP6 SCAI EIF4G2 LZTS1 PROZ SYN3 GFM1 ADRA1B
